CPC003 VCAP 6H-cgp 71683 hydrochloride-10.0
Homo sapiens, Enrichr library LINCS L1000 Chem Pert

Set type: genes differentially expressed after treatment with a drug or compound
Resource: https://clue.io/

Up-regulated or higher (28):
- ADCY9 (adenylate cyclase 9)
- ADH5 (alcohol dehydrogenase 5 (class III), chi polypeptide)
- ASRGL1 (asparaginase and isoaspartyl peptidase 1)
- BATF (basic leucine zipper ATF-like transcription factor)
- C5 (complement C5)
- CA12 (carbonic anhydrase 12)
- CBFA2T2 (CBFA2/RUNX1 partner transcriptional co-repressor 2)
- CCL17 (C-C motif chemokine ligand 17)
- CDH3 (cadherin 3)
- CHRDL1 (chordin like 1)
- CLCN7 (Cl-/H+ antiporter 7)
- CYP2J2 (cytochrome P450 family 2 subfamily J member 2)
- CYP2W1 (cytochrome P450 family 2 subfamily W member 1)
- DSG2 (desmoglein 2)
- GNB5 (G protein subunit beta 5)
- IGHM (immunoglobulin heavy constant mu)
- KCNMA1 (potassium calcium-activated channel subfamily M alpha 1)
- MNAT1 (MNAT1 component of CDK activating kinase)
- MSH6 (mutS homolog 6)
- MSX1 (msh homeobox 1)
- MVB12B (multivesicular body subunit 12B)
- NAXD (NAD(P)HX dehydratase)
- NOTCH1 (notch receptor 1)
- RBM15B (RNA binding motif protein 15B)
- SYK (spleen associated tyrosine kinase)
- TGFB2 (transforming growth factor beta 2)
- TRIM13 (tripartite motif containing 13)
- ZNF329 (zinc finger protein 329)

Down-regulated or lower (9):
- IGHM (immunoglobulin heavy constant mu)
- ABCF1 (ATP binding cassette subfamily F member 1)
- APOC4 (apolipoprotein C4)
- BRCA2 (BRCA2 DNA repair associated)
- ZNF586 (zinc finger protein 586)
- DPY19L2P2 (DPY19L2 pseudogene 2)
- QTGAL (queuosine-tRNA galactosyltransferase)
- BMP2K (BMP2 inducible kinase)
- NTRK2 (neurotrophic receptor tyrosine kinase 2)
